Gene list: BRD-K78431006_crizotinib_PC3_24_h_3.33_um
Species: Homo sapiens
Database: Harmonizome dataset LINCS L1000 CMAP Signatures of Differentially Expressed Genes for Small Molecules
Set type: small molecule perturbation
Association: gene-small molecule associations by differential expression of gene following small molecule perturbation
Measurement: gene expression by L1000 assay

Increased expression (41):
- CXCL8 (C-X-C motif chemokine ligand 8)
- JADE2 (jade family PHD finger 2)
- GYPC (glycophorin C (Gerbich blood group))
- NEFL (neurofilament light chain)
- COG7 (component of oligomeric golgi complex 7)
- WT1 (WT1 transcription factor)
- ISLR (immunoglobulin superfamily containing leucine rich repeat)
- STAR (steroidogenic acute regulatory protein)
- PEG3 (paternally expressed 3)
- BIK (BCL2 interacting killer)
- MMP9 (matrix metallopeptidase 9)
- IGFBP2 (insulin like growth factor binding protein 2)
- F13A1 (coagulation factor XIII A chain)
- CLEC11A (C-type lectin domain containing 11A)
- LAPTM5 (lysosomal protein transmembrane 5)
- MSLN (mesothelin)
- NUDT11 (nudix hydrolase 11)
- NUSAP1 (nucleolar and spindle associated protein 1)
- BLNK (B cell linker)
- S100P (S100 calcium binding protein P)
- S100A8 (S100 calcium binding protein A8)
- PRUNE2 (prune homolog 2 with BCH domain)
- SPON2 (spondin 2)
- PMAIP1 (phorbol-12-myristate-13-acetate-induced protein 1)
- SERPINA3 (serpin family A member 3)
- SPP1 (secreted phosphoprotein 1)
- TLE4 (TLE family member 4, transcriptional corepressor)
- ALOX5AP (arachidonate 5-lipoxygenase activating protein)
- MKNK1 (MAPK interacting serine/threonine kinase 1)
- NLRP2 (NLR family pyrin domain containing 2)
- C7 (complement C7)
- ASS1 (argininosuccinate synthase 1)
- CCL20 (C-C motif chemokine ligand 20)
- PCLAF (PCNA clamp associated factor)
- XIST (X inactive specific transcript)
- ELANE (elastase, neutrophil expressed)
- SCNN1A (sodium channel epithelial 1 subunit alpha)
- ST6GAL1 (ST6 beta-galactoside alpha-2,6-sialyltransferase 1)
- CCNB2 (cyclin B2)
- TCF4 (transcription factor 4)
- UBE2B (ubiquitin conjugating enzyme E2 B)

Decreased expression (46):
- 1060P11.3
- ANXA5 (annexin A5)
- CBX1 (chromobox 1)
- CD59 (CD59 molecule (CD59 blood group))
- CLU (clusterin)
- CRISPLD2 (cysteine rich secretory protein LCCL domain containing 2)
- CTSZ (cathepsin Z)
- CXCL14 (C-X-C motif chemokine ligand 14)
- CYP1B1 (cytochrome P450 family 1 subfamily B member 1)
- DDX17 (DEAD-box helicase 17)
- DDX3Y (DEAD-box helicase 3 Y-linked)
- EIF1AY (eukaryotic translation initiation factor 1A Y-linked)
- FABP4 (fatty acid binding protein 4)
- FN1 (fibronectin 1)
- HAT1 (histone acetyltransferase 1)
- HLA-DQA1 (major histocompatibility complex, class II, DQ alpha 1)
- IFI27 (interferon alpha inducible protein 27)
- IFI44L (interferon induced protein 44 like)
- IFI6 (interferon alpha inducible protein 6)
- IFIT1 (interferon induced protein with tetratricopeptide repeats 1)
- ISG15 (ISG15 ubiquitin like modifier)
- KDM5D (lysine demethylase 5D)
- KYNU (kynureninase)
- LPL (lipoprotein lipase)
- MET (MET proto-oncogene, receptor tyrosine kinase)
- MGLL (monoglyceride lipase)
- MX1 (MX dynamin like GTPase 1)
- NFIB (nuclear factor I B)
- NRIP1 (nuclear receptor interacting protein 1)
- PHLDA1 (pleckstrin homology like domain family A member 1)
- PLOD2 (procollagen-lysine,2-oxoglutarate 5-dioxygenase 2)
- POSTN (periostin)
- PSMD10 (proteasome 26S subunit, non-ATPase 10)
- RAB4A (RAB4A, member RAS oncogene family)
- SCUBE2 (signal peptide, CUB domain and EGF like domain containing 2)
- SFN (stratifin)
- SLC37A4 (solute carrier family 37 member 4)
- SOX9 (SRY-box transcription factor 9)
- SRC (SRC proto-oncogene, non-receptor tyrosine kinase)
- STAT1 (signal transducer and activator of transcription 1)
- THBS1 (thrombospondin 1)
- TICAM1 (TIR domain containing adaptor molecule 1)
- TNS1 (tensin 1)
- TWIST1 (twist family bHLH transcription factor 1)
- WIF1 (Wnt inhibitory factor 1)
- ZBTB18 (zinc finger and BTB domain containing 18)
